Organism: Homo sapiens
Source: Enrichr library Kinase Perturbations from GEO
Set type: genes differentially expressed after knockdown, knockout, mutation or overexpression of the named gene
Resource: http://www.ncbi.nlm.nih.gov/geo/

Up-regulated or higher (300):
SOCS5, SDF2, NUDT16, CS, KLF7, ANK3, MYO1E, C6orf120, TNFRSF1A, MYADM, LRP10, TMEM106A, CDC42SE1, SESN2, PGRMC1, XPNPEP1, EI24, LRRC8A, FAABTP, VIM, KLF3, JUN, STOX2, TMBIM1, ARHGEF18,
H2BC17, PSRC1, SUSD6, PLD2, HDIP1, C6orf118, CEP20, CSTB, RPS27L, FBXO25, DYNC1LI1, TUBB2A, EXOC2, ZC2HC1A, MINDY1, IER5, TTC28, CD80, ANKRD44, DCXR, PBXIP1, SHISA5, WDFY1, PARP3, SRP72,
GLRX2, AOPEP, FOSL2, PELI2, POLK, ARL4C, MAPKBP1, CTSB, SEC23A, PSAP, KLHL26, RPS2, PREPL, COTL1, RHOC, SMYD4, BCAP31, PPARG, CCM2, CAMK2G, RASSF2, THEM5, MGMT, GRN, ATG12,
SERPINB6, LAPTM4B, COMMD3, RXYLT1, SAT1, FKBP1A, PRKCA, LEPROT, MFSD1, RBM43, LAMP2, SEPTIN8, AHNAK2, IL4R, SMPD3, C1orf198, HPCAL1, SDHAF2, PFKFB2, DEF6, SFXN3, FEZ1, PTP4A3, SLC35B3, GADD45G,
BET1L, VCAN, TMEM70, IFNGR2, NT5C, EXOC4, RANBP10, ATP6V1C1, CDKN1A, LRRC28, HEXB, PDCL3, ZMAT3, DGLUCY, MSRB1, NACC2, RAB11A, H2BC10, APLP2, ACOT9, MMP2, TNFRSF12A, ANXA4, ENAH, SELENOS,
SORBS1, ABCC5, SNX11, PDGFA, MAP2K3, SEPTIN11, SYTL2, NOTCH1, FRMD8, MTPN, SLC38A6, LEF1, CTTN, MGAT2, MINDY2, CDC14B, SNX15, CCND1, ALAS1, HSPB6, ZYX, ARMCX3, PDCD6IP, MAPKAPK3, ANXA7,
CNIH1, UPP1, PDRG1, ZSWIM6, DTNA, HHEX, RGS10, GSS, PLEKHG2, ATP6V1A, FLNC, INPP5A, SBDS, TBX18, TUBA4A, GYG1, EPHX1, HIPK2, ST3GAL2, TMCC3, TAX1BP3, TRIM11, WWTR1, ABHD4, SPARC,
RGS12, REEP3, GSN, MXRA8, TRIM7, TULP4, WASHC5, MFGE8, REEP5, CNN2, EBF1, ANKS1B, CRLF1, ENC1, MTCL2, ASAP1, CCND2, PLCG2, LASP1, RASSF1, EPB41L1, NIBAN2, SHISA4, PHLDA3, SLC39A7,
ATP6AP2, BAG3, CEMIP, GBA1, ACOX1, SMDT1, UTRN, LHX9, ELF1, CLCF1, TPP1, QSOX1, TRIM71, HPS1, SLC66A3, B3GALNT1, WSB2, SCPEP1, AGPAT4, EMP3, ATOSB, CSRP1, RELA, CTSA, KRT7,
HOOK3, TMEM127, ABCC1, PPIB, NLRC3, SNRK, PERP, PRKAB2, CHMP1B, ATP6V1D, SAMD4A, LZIC, MYO10, TP53INP1, PTK2, ACADVL, JADE1, FABP4, F3, CTSD, INF2, AFAP1, IER3IP1, NXN, RRAS,
MAST4, FLOT1, ITGA5, RPS29, TTC9, CLIC4, SPTAN1, DNAJB4, FKBP15, SOAT1, CD14, RAB10, WWC2, PRMT2IP, NUAK1, TCTA, IFFO1, PPP1R18, SRGAP2, FILIP1L, LDB3, FAM124A, MEF2A, WTIP, SLC36A1,
CENPT, LGALS1, TNIK, LRRK1, HEBP2, PXDC1, SLC35F6, ASS1, EPB41L3, ATP6V0E1, CPT1C, NR4A1, RFLNB, ACTB, ATP8B2, TMEM50A, FBXW9, HSPB1, LAMP1, NFU1, IGF1R, CELF2, PARVA, HDAC7, MSRB3

Down-regulated or lower (300):
ARID1A, GMPS, CINP, NAF1, SYCE2, ADGRL1, IGF2, CTBP1, ILF2, WDR5, RANBP1, MAD2L1, AXIN1, HMGN1, POLD1, RPL7A, NELFA, CDC26, DKC1, UQCRFS1, DBR1, SOCS3, ZC3HAV1L, EIF4G2, MCM5,
CTCF, GPRASP3, FAM53C, DHX15, CBX2, PPRC1, PCBP2, NDUFS7, CENPW, LSM6, H2AZ1, ACTL6A, CETN2, PHGDH, B3GLCT, DNMT1, SUGP2, FH, SUMO1, DCK, PKDCC, MTF2, CKS1B, KBTBD6, MRPS9,
PABPC4, ING2, CCNA2, RMDN3, PSIP1, ECD, ACP1, MRPL18, BRD3, WDR82, CHLSN, EFTUD2, TMA7, IGSF3, HADH, TMX2, TIMELESS, LBR, PMP22, CCT5, ADI1, MPHOSPH9, TEX9, NAP1L1, DHX9,
NUP43, NUDC, HPF1, CENPQ, BAP1, DHDDS, WDR46, BUB1, MCM6, TADA2A, E2F3, ARID2, GTF3C2, IMPDH2, DHODH, NAA40, KLHL7, RPL15, KDM2B, PCDH10, ELP2, ELP3, ERI1, WDR90, BRPF1,
KLHDC2, PLK4, KAT2A, HELLS, PITPNB, BLVRA, MEPCE, MMD, PPIF, NINJ1, PARP1, PRPH, HAT1, SFXN2, TRIM28, CNOT6, ELOVL6, ACD, BCL2L13, EXOSC7, GRK6, PMPCB, RPL5, SRSF4, FUT9,
BNIP3L, ZFP91, ATPAF1, CDC6, ATP5PB, SBNO1, ACAT1, SUMO2, ELAVL2, NUP85, GMNN, HLF, PHLPP2, GPR180, MOGS, RRP1B, SNRPB2, PIM3, PRPSAP2, HINT1, AHCY, TSPAN6, CCT4, RBM8A, CCT7,
AURKB, RCBTB2, ADK, ANKLE1, SRPK1, PHB2, TDG, TICRR, TSN, TOP2A, LRPPRC, LARP7, POLE, TTLL4, FANCA, PAICS, RUVBL1, OXNAD1, TTL, SLC9A8, KIF2C, NUP133, TAF5L, SDHD, NFATC2IP,
PRIM1, ASB13, SRRT, AGBL3, KIF22, C21orf91, PSMG1, HMGB2, RPS7, HP1BP3, REM2, NDUFAF6, NOA1, CEP89, RPS6KA1, NSD2, SOX12, TRAP1, STMN1, ME2, SKP2, NFXL1, SHMT1, BEND3, PPM1G,
HYCC1, DDX11, MCM7, THUMPD3, H19, BPNT2, MIS18A, UTP3, SNX27, TOMM20, ATAD3A, INTS9, WDR3, WASF1, SPIN4, EZH2, RAD1, MCM2, GLUL, PDE3B, TBC1D15, MBNL3, OLA1, ATAD2, NDUFA9,
MORC4, MORC2, NUCKS1, MRPS27, RPS6KA6, ADD3, CARM1, MRPS35, FBL, IDH2, FBLN1, TELO2, MAGOH, MRPL15, IDE, SLC38A4, UQCC4, PCBP1, RAD51AP1, SKA1, SRM, SKP1, DPY19L1, NOC2L, MRPL19,
DCTPP1, SUCLG1, METTL9, RFC2, PNRC2, SUB1, PSMA5, EPB41L5, PSMC3IP, GINS1, LIG1, CENPH, MCM3, RFC5, UHRF1, NOP10, LRR1, YARS2, SSRP1, UTP6, TOP3A, INSIG1, PTGES3, DPY30, MSH6,
ALDH18A1, CSNK2A2, C4orf46, SF3B5, LARS2, HAX1, TUBB, KNTC1, CLUH, MDC1, SQLE, TIMM21, DHFR, CCAR2, LONP1, NUDT13, RPA2, ATP8A1, CHEK1, MRPL3, SCAF8, NOP56, CDCA8, NREP, TEX30

Set: AURKA_druginhibition_196_GSE57810
Study: GSE57810
